Organism: Homo sapiens
Source: Harmonizome dataset Carcinogenome Chemical Perturbation Carcinogenicity Signatures
Set type: small molecule perturbation
Association: gene-small molecule perturbation associations by differential expression of gene following small molecule perturbation
Measurement: gene expression by L1000 assay

Increased expression (826):
AARS1, GFPT1, DDX10, CCNA1, GLRX, MTHFD2, PTGS2, CXCL2, TXNRD1, HMOX1, SLC1A4, DYRK3, SLC7A11, SLC35B1, GRB10, KCTD5, LOC128125814, CHIC2, POLD4, CTSL, NUCB2, WIF1, P4HA2, CDPF1, ARHGEF2,
TBPL1, SLC3A2, RAP1GAP, FYN, AGR2, PSAT1, CARS1, UGDH, MNAT1, NR3C1, DNAJB9, IFRD1, PYCR1, UFM1, CEBPG, WFS1, IFT88, GARS1, HMGCL, EDEM1, LARP6, NGLY1, VSIG2, HBB, MAP1LC3B,
HBA1, VPS11, ACTMAP, MAP7, NLRP4, CCDC92, AP1G1, PCK2, ST3GAL5, HYOU1, STXBP1, CRELD1, RPN1, KCMF1, SARS1, STX1A, ARCN1, TERF2IP, LOC122539214, ARMCX3, MANF, TRIB3, CASK, EGR1, CSGALNACT2,
ATF4, DYNLT3, FICD, CD55, SQSTM1, STC2, MAFG, CEBPA, PIGV, HERPUD1, XPOT, STT3A, DNAJB2, IQCB1, FOXO4, PGM3, GID4, METTL25B, BRAF, ATF3, HSPA13, TGIF1, LYRM1, PMAIP1, EGR3,
FAM114A1, SLC1A5, NDEL1, ARMCX6, NRDC, HBEGF, WHRN, GORASP2, HECTD4, IST1, PJA2, CHAC1, MAP2K5, ABHD4, NFE2L1, SNX6, ALAS1, ZNF23, TSC1, KCTD13, WIPI1, USO1, CHMP4B, CEP57, APOE,
TPBG, LIN37, TARS1, PPARG, CXCL3, PHGDH, ABCG1, TMEM39A, DRAP1, SIL1, NIT1, PRKRA, CALU, BDNF, STX5, SMARCAL1, COPB1, MAP1B, MBD5, TES, EXD2, IER3, DYNC1H1, SLC2A10, PSD3,
ARFGAP3, ARMCX2, HSP90B1, TAX1BP1, CALCOCO2, LYPLA1-TCEA1, EVL, CLIP1, TRIB1, SPTAN1, AZIN2, ASNS, ACOT13, RELB, ZBTB35, SYNE3, IRS1, CANT1, CCDC90B, TTC17, SLC33A1, MLPH, CAMTA2, GAA, UGGT2,
CSRNP2, GTPBP2, DDX42, RNF103, PDGFA, ATP2B1, SHMT2, YARS1, ANKRA2, RAD50, RAB3GAP1, CUL5, RPS6KA2, HDLBP, OSBP, COPG1, BAMBI, AKAP17A, HSPA5, ZCWPW1, EPRS1, SRGN, MYDGF, CCT6B, ARID4A,
NCK2, ZFAND1, PIGP, ATP9A, ZNF410, GOLGB1, TBX2, UBXN6, WARS1, MARS1, CCPG1, TBC1D19, TERF2, PRSS23, PARP6, TXNDC15, NFIL3, MOSPD2, TFE3, WHR1, PPP2R5E, APPBP2, WDR41, NPIPB5, CPT1B,
SRPRA, GCLM, FOS, CYB5R2, RTCA, KIZ, STAG3, TUFT1, RMC1, PPP1R15A, FNDC4, TMUB2, DNAJC3, CDK7, NGRN, OSGIN1, ZC2HC1C, WDR19, BBOF1, ZNF862, MOK, SEC13, APLP2, PYGB, STXBP2,
NUP58, TM9SF2, HAX1, EIF2B2, EMC3, P2RX4, LETMD1, STAU1, CCL22, RABGEF1, RBM7, AMZ2, ZCCHC8, RDX, CASP9, GOLGA1, NRBF2, UBE4A, ZPR1, CST1, DYNC2H1, LRP10, RALA, SNW1, BTG1,
PLA2G4C, UPP1, BCL2L2, GCC1, NPC1, GOLT1B, ARAP2, SMURF2, NMRK1, CDC34, NNMT, ZNF419, TXLNA, BLVRB, NUPR1, LPXN, MSX1, GPC1, ZNF516, SYT17, DLGAP4, CREB5, TMEM242, COL5A2, TSEN2,
STX4, CDKL3, MYO9A, SLC6A9, EIF2AK3, NBPF3, ITFG1, CCDC15, SEL1L, MED8, INPP1, KIF13B, CBX4, PLPP2, R3HDM2, CRAT, SETD5, NEK11, CDK2AP2, NIBAN1, CYP4F11, ULBP1, ANKRD28, BSDC1, HS1BP3,
CAMLG, TCFL5, RUSC2, LIF, TCHH, KLHDC2, DNAH7, NT5E, SDC2, SUCO, ITCH, RAPGEF6, UFL1, FZD7, CABYR, CEMIP2, INHBE, PLEKHM2, ITGA2, PTPRM, MARCHF3, EIF2S2, SH3GLB1, SLC50A1, B4GALT3,
MAFF, P3H1, PPM1A, TSGA10, SLC35A1, VEGFD, DNAJC10, UBAP1, FBXW7, TECPR2, SLC6A1, BBX, NARS1, R3HDM4, TOM1L1, ANO1, IGFBP3, CDC16, ATG9A, JMJD1C, MBD1, RABL3, ZRSR2, LMAN2L, ZNF451,
RLF, MEX3C, RNF19B, ZNF514, ATG2B, STYXL1, MKRN1, LPAR1, CCDC68, NAV3, PTS, RB1CC1, IL6, FLOT1, PFDN2, KIF1A, WWC3, ANKS1A, CIRSR, TXNL1, GK, ZNF222, CAPRIN2, FAM193A, PDE8A,
RRAGC, IFT20, PPP1R9A, FUT8, GDI1, RWDD2A, CCDC93, SNED1, PXDC1, B4GALT4, TBC1D3G, FDX1, MMP1, HIVEP2, RAB5A, SYNGR3, RBM6, RNFT1, ZFYVE16, ATXN3, EIF2D, RBKS, TM4SF20, USP6, LOC128125822,
TMEM254, PRAF2, IBTK, PHF1, TFG, TMEM156, PLOD3, PTPN4, ISG20, VIPAS39, ACVR1, PTX3, SLC30A1, ATF6, FHL2, YME1L1, GABARAPL1, JHY, RASAL2, CTBS, BAG6, PHF21A, KDM5C, CBY1, AGTPBP1,
RRAS, VEGFC, COLGALT2, COG5, SUPT3H, FKBP14, REXO2, NMNAT2, TMEM59, CDK5RAP2, ELL2, ELMO2, DNAI7, RGPD2, ZMYM2, SEC63, PLAUR, DCAF8, STX18, PHIP, FBXW4, UBFD1, GCC2, NFKBIB, MYO5A,
IFI6, EPHX1, DYNC2LI1, ATG13, EPHA4, YIPF1, ATG7, SETX, RSPH10B2, GRM3, FNDC3B, SPAG9, SLC67A1, NR4A2, TTC4, NFE2L2, CNIH3, FAF1, ADO, NOL3, ZNF26, SNAPC1, BANP, YPEL5, SEC31A,
DZIP3, TSPYL2, IL11, USP9X, RBBP8, CTXND1, ROCK1, AHI1, PIGK, SEC24D, EFCAB6, GLRX2, PTPRE, FOXK2, APH1B, TRIP12, CCDC7, YBX2, SPG11, SPRY4, G0S2, RAPGEF2, RAD17, SLC38A2, TMEM131,
SERINC3, MOBP, TMEM260, PHLPP1, GALC, PIEZO2, ANKRD11, MAP2K1, CDYL, ASMTL, NR1H3, KDM5A, CNTNAP1, EIF1, FOSL1, SEC61G, YES1, EIF4A2, ANKRD12, LRRC42, VLDLR, SPRY2, RIOK3, DNAAF11, CDR2L,
MMAB, P4HA1, MAPK6, PPIB, VAMP2, KBTBD2, TESMIN, RHOF, LAMP3, HTR2A, DUSP5, KHDC4, PDIA4, ADAM17, SPA17, TBL2, TRIP4, GAB2, THBD, EIF2B3, ULBP2, CDKN1B, CLDND1, PHF10, CGRRF1,
GOLGA8N, ZNF12, TIMM17B, GOLT1A, IDUA, GMFG, ABCA12, SSR3, CEP112, AMIGO2, TTBK2, BCAS3, PLCD1, OPTN, DNAJC12, NBAS, IL1B, MADD, SIRT5, HDAC4, EFL1, ESYT1, TBXT, SRP54, INTS3,
CRELD2, NDE1, RPN2, TMEM214, JRKL, RANBP9, MICAL2, ZFP36, MCFD2, WNT11, HBS1L, SRP19, RAP1GAP2, CDK5RAP3, ESRP1, NOTCH2NLB, FNBP4, NTM, TMED5, AGPAT4, SEMA5A, DNAI4, VPS8, CFAP44, OCLN,
ZFAND3, NPAS2, SERINC1, ZNF354A, EIF4G3, CDK8, PPP2R5B, LGALS1, GMPPA, CSGALNACT1, XIAP, DIXDC1, CLIC4, SLC17A5, SPATA7, METTL22, FAM131B, ST6GALNAC5, CLTC, JOSD1, C6orf89, UBE2H, APBB2, ZMYM5, HOMER1,
LMAN1, TSPAN5, TYW1, PRRX2, SEMA3B, TRPV2, TMEM94, TRADD, BBC3, ATXN2, STEAP1, CREB3L2, APOC1, TTLL7, TRIM36, CKAP4, IGF2R, MORC4, SPANXB1, SMAP1, ZBTB22, CALCOCO1, ZFHX3, DPP8, MTO1,
MYH3, TRIM37, CYP24A1, VGLL4, UBE2Q1, ECH1, CFDP1, EFHC1, ELF5, WAC, LPGAT1, CEMIP, PSPC1, KCNG1, SLC38A1, FBXL7, ACAD8, GRIA3, PCGF1, LOC127933115, SPATA2L, P4HB, UBXN7, ZNF184, PALM2AKAP2,
CIRBP, PLD3, RGPD8, PIGT, PINK1, RNF10, PAQR6, RUSF1, SLCO1C1, ARF4, ZFR, TP53BP1, AHSP, LOC122526780, MON1B, CCDC30, SH3BP5, PRSS16, MED13, ST6GALNAC2, SYT1, MBOAT7, TDO2, SERP1, PIP5K1C,
RBCK1, KIF3B, DDX43, ZNF302, TFB1M, CDCP1, SLC4A7, CANX, CCDC28A, NPDC1, LAMB3, OLAH, CYP11B2, OGT, FGD1, XYLT1, SNX19, GSTZ1, AHR, DUSP6, LOC124907782, KRABD4, ZNF638, KCNK1, IGFBP4,
TNFAIP6, BABAM2, UPK1B, XPC, TSC22D1, CHPF, CEP290, SLC44A1, GOLGA4, ARIH1, OXSR1, ACADVL, SEZ6L2, NSUN3, GREM1, UBXN4, DOCK3, MAP4K4, PECR, ALOXE3, C4BPB, ATXN1, SLF2, PTPRG, POLI,
STAM, ARID3A, PTPRD, PCM1, ZNF573, TMEM258, TDRD3, CCN6, ATP9B, SEC61A1, BMP6, NAT9, GNG5, NRP1, CYP39A1, PPP2R5A, AGAP4, CADM1, IARS1, CDC42BPB, USP36, ARHGAP12, SNAI1, CLK3, ERBIN,
SPACA9, VEGFA, UNC50, SNAPC2, TTC21B, GPR37, BTBD3, DIRAS2, SEPTIN10, USP12, PPME1, TSPAN7, CLOCK, SLC38A6, VPS35, INHBB, KHNYN, ICAM3, RBBP6, TRIM45, MIER2, GTF2IRD1, LCMT1, TNFRSF12A, ERMAP,
N4BP2L2

Decreased expression (914):
MSMO1, STMN1, PFN1, TMEM109, POLE2, PCNA, C1QBP, MCM3, UQCR10, KIF20A, ADI1, CDK4, BZW2, HMGCS1, HOXA5, CDC20, INSIG1, HSD17B10, NSDHL, DCK, COG2, MYBL2, PARP1, ELOVL6, DSG2,
CD320, CDC45, FDFT1, FABP5, PSMG1, GINS2, MCM6, MYC, SLC25A46, KIF11, BID, FEN1, MRPL12, SLC2A6, HSPB1, HMGCR, CCNA2, ZBTB24, ADRB2, OAT, SRSF2, ZDHHC6, UBR7, TMEM14A, TMEM50A,
MCM5, PYGL, G3BP1, MCM10, PAFAH1B3, LMNB1, DTL, ALDOC, PSRC1, DHFR, SHMT1, S100A4, KIF18B, HAUS7, NT5DC2, UNG, ETFB, NUP85, SLC25A10, ASF1B, TK1, CYCS, BIRC5, DNMT1, AKT1,
LCMT2, CPNE3, TRIP13, CRYZ, SKIC8, TRAP1, SOAT2, SPPL2A, CDCA4, TOP2A, PLS1, MCM4, AMDHD2, ACLY, CCND3, MCMBP, SUV39H1, CISD1, GINS3, MCM7, AURKB, HOXA7, PGAM4, PMM2, BAG3,
DDX39A, URB2, CDK1, RUVBL1, SLC5A6, MRPS2, PGRMC1, FXN, PRPF4, MPDU1, PUF60, CA9, GINS1, CDK2, RGS2, MAD2L1, SNRPA, JPT2, SRSF3, SQLE, LBR, FGFBP1, CHAF1B, POLR2H, MRPL34,
NUP93, KRT14, MRPL16, ECSIT, NASP, COA3, TMX1, PRKDC, PRPF19, PLK1, CLN6, SH3D19, ATXN7L1, CCNF, TSPAN6, EXO1, CCDC86, SNRNP25, CSK, CENPM, MRPS7, ERCC6L, HNRNPA2B1, ADISSP, POLR2L,
PARPBP, FKBP5, NOP16, CHAF1A, GTF2A2, TATDN2, ARPP19, POLR2F, PFAS, HELLS, BACE2, HSPE1, RTL10, IKBKE, DHCR7, SHPK, U2AF2, TSFM, NAGPA, CHRNA5, TAX1BP3, ZNF207, HADH, RPIA, SCD,
TIMM8A, RRM1, RRS1, PSME3, WDR77, POLD1, TRMT5, RFC2, IARS2, POLR3K, B4GAT1, KRT13, MYBBP1A, FOXM1, GEMIN6, HMGB2, TKT, PRR15L, LAPTM4B, PYCR3, POP5, CNBP, RFC3, AKAP8, PRR7,
CCNB1, SRRT, TTI1, SDHAF3, SLC3A1, MAPKAPK3, PDSS1, TMPO, SUCLG2, FAAP100, DUT, DHCR24, ABCC4, UMPS, HNRNPAB, HACD3, CREB1, LGALS3BP, HDAC2, HACL2, HSPA1A, CBX3, HNRNPR, NAP1L4, CDCA3,
CCNB2, SCGB1D1, IDI1, NAT10, NSMCE4A, RFX5, FUS, DSCC1, QPRT, RRP1B, NUSAP1, ITGB1BP1, SMARCD2, TUBA1B, PRKAR2B, NPM3, GTF3C2, NOP56, TSPAN4, LDHD, TOMM22, SARS2, PRPF31, BRCA1, POLE3,
ELAC2, GALNT14, NUP62, LRPAP1, SPC25, MAB21L4, INTS9, LSM7, HOXA4, TM9SF3, CLNS1A, TFAM, OIP5, ZWINT, NBEAL2, MRPL46, TMEM177, ASB13, FASTKD3, SCARB1, JMJD7, PRR5, SMPD2, SREBF2, TRA2B,
BRCC3, FAM32A, MRTO4, DCTPP1, DNAJB1, DNM1, RRM2, POLA2, SNRPD2, TTLL12, CDK6, RACGAP1, PFKM, SLC25A13, SNRPD3, ATAD2, PCLAF, ANP32A, MRPS27, NELFCD, NUP160, GNPDA1, MRPS34, SNRPE, TOMM20,
SUMO2, MAT2B, GJD3, UBE2G2, TSPAN3, HOXA6, HMOX2, MCRS1, XRCC6, MRPL44, MVK, CYP51A1, GSDMD, NUBP2, CHEK1, WDR76, RFC5, ATRIP, RAB5C, SDHB, PA2G4, DBR1, CHORDC1, FAM53B, PCBD1,
HNRNPF, FUT2, CHAD, COA4, GYS1, MRPL19, TIMM10B, CENPA, FGFR3, PUS7, RBL1, SRSF1, SYPL1, FARSA, OPA3, CHCHD7, NCBP2, HS6ST1, BAHCC1, NIPSNAP1, SNRPF, UXT, PATZ1, LILRA3, TIMELESS,
KANSL1, COLGALT1, NDUFB3, GPS1, NOL11, XRCC5, MAGEA2B, RAD51AP1, RANBP1, RHOB, MT1X, HNRNPK, MYO19, DNAJC5, TMEM255A, SUPT16H, NDUFA9, RHOT2, HEATR3, PKIA, PWP2, COX16, HNRNPD, HMGN2, PTMA,
TUBB6, CHMP6, YJU2, HDHD5, FBXW2, UBAP2L, TCOF1, PRRG4, IDH3G, IPO9, ADGRE5, SEMA4D, GPD1L, SZRD1, BORCS8, DEF8, POLR1G, P2RY2, FXYD2, POLD2, PRPF38B, MRPL20, NME1, CYREN, CLUH,
FBXO5, HNRNPA0, LSM6, TRMT2A, HNRNPM, DHX9, NHERF1, SNRNP40, IFRD2, KREMEN2, SNRPA1, PHB1, FASTKD5, LSM5, ARHGAP11A, DFFB, TMEM165, BCS1L, LRP3, CENPC, ANAPC15, VRK1, EXOSC2, PIK3R3, CENPX,
DEXI, AP2M1, PNPLA3, LIMD2, TSNAX, RAD54L, FAT2, TFDP1, WASHC4, MVD, MT2A, MAFB, HILPDA, MRPL11, CETN2, HMCES, GTPBP8, PMPCA, SOX15, POLE, ASPM, MED28, SNRPB, GTSE1, ABCE1,
ZGPAT, LDLR, MDH1, ARHGDIB, NTHL1, BCAP31, COQ2, MKI67, SNRPN, PAICS, CRYBG1, TMBIM4, COQ3, NPR2, PRMT1, ORC6, BTBD1, RAD51, GPR88, FBL, G3BP2, RPS26, SLC7A6, TOMM6, ALDH1B1,
POLA1, TUBGCP4, DDC, UCHL5, HSPBP1, UBE2C, KIF4A, MRPL3, TMEM33, RBM3, RHCG, WDR73, TIGAR, NHP2, PGC, ATP5PO, TEDC2, PRPS1L1, VDAC1, DSN1, TAF9B, DGKH, SIGMAR1, OSBPL7, PAQR4,
CDC6, DAG1, WDR43, STX10, COPS7B, ANGPTL7, LYPLA2, PPT1, PVALB, TOE1, GET3, COMMD9, TBCCD1, NDUFS3, DNAAF2, PRKCD, TMEM230, TACC3, ATP5MC1, CCNE2, ABHD14A, TUBA1A, NDN, EIF4G1, DEPDC5,
DUOX1, ZNF324B, ABT1, DUSP9, ZNF587B, PYDC1, SRMS, FANCI, WDR4, GMIP, RMI1, DLGAP5, SNU13, USP5, PPP4R3B, TMEM51, SSBP1, LUM, APEX1, KRT24, DBF4, FBXO3, MTA2, PDK4, NDFIP1,
ICOS, PSMC5, RAB8A, HEYL, EIF4E, MSH6, MAGEA12, DNAJC9, CGB8, EIF2B1, CHERP, KRT4, WRAP53, EPB41L2, DEAF1, SORD, TIMCC, TMT1A, LMBR1, SUMO4, ATP5MF, TMSB10, KBTBD4, LAMB1, CCDC134,
MAT2A, HMGB3, TAF15, PSMB10, SRSF7, SRP9, ENO1, MTHFD1, NCAPD2, ADAMTS3, CLEC16A, CDT1, PRCC, PCYT2, ERH, ZC4H2, WEE1, CDC25C, MED31, NOC2L, CKAP2, SESN1, CCNC, MPHOSPH10, SPTLC1,
NCAPH, GCHFR, CAPZA2, IDH3B, AIRE, TYMS, CAND1, TOR1AIP2, SNX5, SLC37A4, HEATR1, GCDH, SGSH, HACD2, TMEM106C, NDUFA8, SYNCRIP, RBMX, COMMD10, CLTB, TIMM23, MYCBP, CAPZB, TIMM10, HYAL2,
SLC39A1, RBM34, RPL36A, BDH1, PAX2, ARHGAP15, RABIF, UBE2D1, PES1, QRSL1, RPA3, GGA3, TUBGCP5, CCL1, SNRPB2, WTAP, NDUFS6, HSD17B7, POLR2K, ELP5, MRM2, TRIM14, MDFI, NDUFB6, CDS2,
SPTBN2, ZNF428, CAPRIN1, DNAJA1, IDH3A, KDM1A, PPM1G, IL36A, PTGES3, ACTL6A, TROAP, GLUL, INCENP, E2F1, RBM12, SELENOT, ERG28, GTF3C4, PDCD2, ELAVL1, NYNRIN, PDZK1IP1, GRAMD4, HTD2, PPA1,
ATP5ME, CEP55, CENPU, SYNE2, IMPDH1, COX7B, PEPD, PADI3, SERPINB13, SLC12A9, PSMA2, RAB20, RNF130, RABL6, KRTAP5-2, OXA1L, BEX4, CKMT1A, ADGRL1, NOL8, BARD1, PPP2R1A, IKZF4, SMARCC1, MPZL1,
FLOT2, RUVBL2, AURKA, RRP9, LOC100533997, INPP4B, ATP5F1D, CBX1, MPV17, SINHCAF, RFC4, IGFLR1, NDUFA3, LIN9, WNT7B, POLM, DTYMK, HSPA8, GCAT, PTBP1, MGST2, CBFB, LGALS9C, H2AZ1, BANF1,
MYH6, YEATS4, LY6E, TFB2M, GRSF1, NR2F6, NLE1, HOXD11, GDE1, BCR, SLC13A2, ERBB2, ADSS2, F12, NEK2, ADIPOR2, GCG, CAV2, MTREX, GPR87, RPP30, MTX1, CCNT1, CD180, GEMIN4,
PDK3, EPN3, NXPE3, DUS1L, QTRT1, RPL23, TFAP2B, PPRC1, SEPTIN8, ZDHHC13, QARS1, MEMO1, BUB1B, ALDH4A1, MRPL23, KRT15, XRCC3, DHX29, RPUSD2, FN3KRP, RLIG1, PDHB, MGAM, HARS1, SDHC,
CAPN15, MBNL1, MTAP, SAMHD1, CCDC47, WDR18, CDK2AP1, DNPH1, PNPO, HS3ST1, POLR1A, SLC25A40, PPID, NLRP2B, GNB1L, RSU1, EFEMP1, TAC4, LSM4, JPH2, SLC2A9, AK4, TUBA1C, CIB2, MICA,
MDC1, MTR, ARRB1, THEM6, MPC2, BLCAP, TRAPPC3, TMPRSS11D, APOBEC3A_B, SH3TC1, VIL1, SUOX, PLTP, TTK, TPX2, RPL29, AGL, MFNG, GMNN, CSTF1, LRIG1, PPP5C, RNPEP, SREBF1, TWNK,
TUSC2, ZDHHC3, DEK, GNA13, TTPAL, GTPBP3, SNRPG, RPS5, ZFYVE21, ITPA, ARHGAP4, AKR7A3, TMEM160, SFI1, BCL7C, NONO, ESRP2, CALD1, NDUFS5, NNT, NUP107, SURF2, ESRRG, MAEA, B4GALT5,
PLAAT4, PSMD13, TFCP2L1, SMARCA4, G6PC3, KCNQ1, BNC1, CRNN, RASSF7, APBB1IP, DDX19A, EDN2, PALB2, CXCR3, SLC29A2, DDX28, GTF2H4, AGMAT, MAP3K1, TOMM70, ZNF83, CENPI, EFNA4, DDTL, NUDT1,
CCDC85B, HMGB1, SIVA1, CLCN2, PRELP, ALOX15, PHB2, HOXB2, FABP6, CLCNKA, TRMU, DERA, CCT5, DNA2, SMARCE1, TCF20, CACYBP, TOR3A, PGAM2, ALDH18A1, PSMA4, LILRA1, CEP131, AUNIP, USP19,
EBNA1BP2, TMEM135, EIF4ENIF1, SFXN1, CD164, GJB5, SRD5A1, RIPK4, EML4, MIA, NOP14, UGT2A3, YWHAB, ACSL1

Gene set: CRCGN017_MCF10A.WT.HP_24H:E13
emodin 50.48 um perturbation at 24 h in MCF10A.WT.HP (Carcinogenome)
